# Diammonium Glycyrrhizinate_A-427

Organism: Homo sapiens
Source: Harmonizome dataset Tahoe Therapeutics Tahoe 100M Perturbation Atlas
Set type: drug perturbation
Association: gene-drug perturbation associations by differential expression of gene following drug perturbation
Measurement: gene expression by RNA-seq

Diammonium Glycyrrhizinate perturbation in A-427 cell line (Tahoe Therapeutics)

Increased expression (100):
- HSP90AB1 (heat shock protein 90 alpha family class B member 1)
- SERPINB2 (serpin family B member 2)
- HSP90AA1 (heat shock protein 90 alpha family class A member 1)
- RPL23 (ribosomal protein L23)
- TPI1 (triosephosphate isomerase 1)
- RPS12 (ribosomal protein S12)
- RPL3 (ribosomal protein L3)
- NPM1 (nucleophosmin 1)
- RACK1 (receptor for activated C kinase 1)
- HMGA2 (high mobility group AT-hook 2)
- EEF2 (eukaryotic translation elongation factor 2)
- RPS3 (ribosomal protein S3)
- HSPA8 (heat shock protein family A (Hsp70) member 8)
- SCD (stearoyl-CoA desaturase)
- TMSB10 (thymosin beta 10)
- ERO1A (endoplasmic reticulum oxidoreductase 1 alpha)
- FTL (ferritin light chain)
- EEF1G (eukaryotic translation elongation factor 1 gamma)
- INTS6 (integrator complex subunit 6)
- LOC112694756 (uncharaterized LOC112694756)
- RPL11 (ribosomal protein L11)
- ERRFI1 (ERBB receptor feedback inhibitor 1)
- EIF4G1 (eukaryotic translation initiation factor 4 gamma 1)
- ADIPOR2 (adiponectin receptor 2)
- EGR1 (early growth response 1)
- RPL12 (ribosomal protein L12)
- YBX1 (Y-box binding protein 1)
- EEF1A1 (eukaryotic translation elongation factor 1 alpha 1)
- EZR (ezrin)
- EHBP1 (EH domain binding protein 1)
- RPL26 (ribosomal protein L26)
- RPL4 (ribosomal protein L4)
- HNRNPH1 (heterogeneous nuclear ribonucleoprotein H1)
- DDX5 (DEAD-box helicase 5)
- MKI67 (marker of proliferation Ki-67)
- AHNAK (AHNAK nucleoprotein)
- ASPH (aspartate beta-hydroxylase)
- SRRM2 (serine/arginine repetitive matrix 2)
- TPM3 (tropomyosin 3)
- SON (SON DNA and RNA binding protein)
- RPS17 (ribosomal protein S17)
- HERC4 (HECT and RLD domain containing E3 ubiquitin protein ligase 4)
- NACA (nascent polypeptide associated complex subunit alpha)
- UBC (ubiquitin C)
- EIF4G2 (eukaryotic translation initiation factor 4 gamma 2)
- FXR1 (FMR1 autosomal homolog 1)
- RAB7A (RAB7A, member RAS oncogene family)
- RPL7 (ribosomal protein L7)
- LDHA (lactate dehydrogenase A)
- EIF4A2 (eukaryotic translation initiation factor 4A2)
- ZSWIM6 (zinc finger SWIM-type containing 6)
- FLNA (filamin A)
- RPL37 (ribosomal protein L37)
- DYNC1H1 (dynein cytoplasmic 1 heavy chain 1)
- RPL21 (ribosomal protein L21)
- HIVEP2 (HIVEP zinc finger 2)
- STIP1 (stress induced phosphoprotein 1)
- SPDYA (speedy/RINGO cell cycle regulator family member A)
- GOLGB1 (golgin B1)
- AFF4 (ALF transcription elongation factor 4)
- DNAJA1 (DnaJ heat shock protein family (Hsp40) member A1)
- ARHGEF10 (Rho guanine nucleotide exchange factor 10)
- OSBPL8 (oxysterol binding protein like 8)
- P4HA1 (prolyl 4-hydroxylase subunit alpha 1)
- SPATS2 (spermatogenesis associated serine rich 2)
- HSPH1 (heat shock protein family H (Hsp110) member 1)
- RPS4X (ribosomal protein S4 X-linked)
- CTBP2 (C-terminal binding protein 2)
- HDLBP (high density lipoprotein binding protein)
- CAMK2D (calcium/calmodulin dependent protein kinase II delta)
- BRD2 (bromodomain containing 2)
- ANXA1 (annexin A1)
- MBD5 (methyl-CpG binding domain protein 5)
- FNIP1 (folliculin interacting protein 1)
- HUWE1 (HECT, UBA and WWE domain containing E3 ubiquitin protein ligase 1)
- AKAP12 (A-kinase anchoring protein 12)
- PPP1R15A (protein phosphatase 1 regulatory subunit 15A)
- DDX3X (DEAD-box helicase 3 X-linked)
- CSNK1A1 (casein kinase 1 alpha 1)
- AHRR (aryl hydrocarbon receptor repressor)
- CCT7 (chaperonin containing TCP1 subunit 7)
- PPP6R3 (protein phosphatase 6 regulatory subunit 3)
- HLA-A (major histocompatibility complex, class I, A)
- RPL18 (ribosomal protein L18)
- PRDX1 (peroxiredoxin 1)
- P4HB (prolyl 4-hydroxylase subunit beta)
- H1-5 (H1.5 linker histone, cluster member)
- RPS2 (ribosomal protein S2)
- DENND5A (DENN domain containing 5A)
- SPTBN1 (spectrin beta, non-erythrocytic 1)
- DUSP16 (dual specificity phosphatase 16)
- DTNA (dystrobrevin alpha)
- H1-0 (H1.0 linker histone)
- CLDND1 (claudin domain containing 1)
- VPS72 (vacuolar protein sorting 72 homolog)
- LRRC23 (leucine rich repeat containing 23)
- ASXL2 (ASXL transcriptional regulator 2)
- PCDH9 (protocadherin 9)
- IGF2BP3 (insulin like growth factor 2 mRNA binding protein 3)
- RPS7 (ribosomal protein S7)

Decreased expression (100):
PDE4D, SEMA3A, NLGN1, SMURF2, TMEM41B, STARD4, SMC4, ALDH1A1, KPNB1, CELF2, MDM2, EDARADD, MMP12, ATP5F1B, RTN4, JMJD1C, DLC1, CXADR, CENPF, BIRC3, MYL12B, EGLN1, DCBLD2, ANKRD28, IFIH1,
RPS21, KHDRBS1, BIRC6, KIF18B, NDUFV2, ADGRG6, TENM3, TOP2A, CUBN, ITGB1, PRR11, VMP1, ANKRD12, ERBB4, RPL35A, MIS18BP1, RPL38, DST, LMO7, RPLP2, SRGAP1, XPO1, HSP90B1, ZNF804A, VCL,
ITGBL1, PDE4B, ARL6IP1, HP1BP3, NHSL1, ROBO2, NR5A2, WDR43, VIM, CSE1L, CARD16, SLC38A2, ACTG1, CCDC88A, NCEH1, TMEM131, KRR1, CENPE, TMEM123, PDGFC, NEK7, UBE2D2, CDK17, RBMX, TNPO1,
FBXO11, PRRC2C, RAD21, MYL12A, TUBB6, FUS, RASAL2, SEPTIN7, KLHL24, TRMT112, OXR1, NFAT5, RPS15, TUBA1B, PUM2, DEK, SPRED2, BIRC2, MPG, RBM25, MARCHF7, KDM3A, CNOT2, USP34, YES1
